CPC012 A549 24H-vu0410183-2-10.0
Homo sapiens, Enrichr library LINCS L1000 Chem Pert

Set type: genes differentially expressed after treatment with a drug or compound
Resource: https://clue.io/

Up-regulated or higher (95):
HAVCR1, APOE, BIRC2, PRG4, FXN, GTF2H3, HFE, CEP164, ITGA2B, BTF3P11, GUF1, HEMK1, FLJ42627, ETHE1, HTR2C, GRM5, MTMR7, RTN3, AKT2, HTR5A, GHR, EHD2, IL15, C5, NBR1,
TLCD3A, GUCY1B1, JPT2, FOXG1, HUNK, DGCR6L, MVB12B, GATD3, PPP1R17, LMO4, LDB1, GPC1, PKP3, PRDM5, CBLL1, STK38, APOBEC3A, PPFIBP1, NOX4, DBP, CSNK1G3, UBR5, AKAP13, CDKN2D, PLCE1,
TBX2, CYCS, STIMATE, FRYL, MAP2K2, TRIM13, ECHDC2, GNL3L, CREBBP, DTNA, DCAF11, MEIS3P1, COCH, CALU, HUS1, KCNJ12, ABCA4, DDB2, MT1G, ANO10, SLC5A6, ALDH4A1, CYP1A2, INF2, ACVR1,
HNRNPA3, NKAPD1, KIF15, AKT1, LAMA2, GPC4, KCNN4, TXNRD2, EDEM1, B9D2, ARHGAP19, IFT122, NCR3, HTR3A, MPC2, PPFIBP2, COL4A3, RUNX1, PPIA, IGLV6-57

Down-regulated or lower (104):
EHMT1, ADAM3A, CDC14B, KPLCE, CLCN6, GMDS, BSPRY, DNTTIP2, HAUS7, CD164, DNAJC22, CHIC2, BCAT1, GFI1B, DEGS1, NGRN, ATP6V1D, TPD52L2, ADCK2, ARHGEF40, H2BC4, ZNF862, DSG2, B3GALT1, CALR,
ABHD2, COBLL1, IGHM, HROB, B4GALT3, CRISP3, RPL39L, ESRRA, TMEM230, ATP6V1C1, SLC27A3, LAMA3, FKBP4, TOR1A, CACNA1I, ARMC9, PLEKHH3, OXCT1, GINS2, ANKRD36BP2, CLSTN1, RECK, DIO2, GNPDA1, ARMH3,
NALF2, CRK, C6orf62, TFDP1, EML3, ZC2HC1C, GGNBP2, P4HA2, CDK2, STX1A, NUS1P3, FEZ2, ACADL, MYL9, ZSCAN2, GUK1, DUSP3, ATP5MJ, PIN1, ELAVL4, BAHCC1, BID, BAD, ZNF586, CYP1A1,
ATG2B, ODR4, DNAJC4, CNOT3, CCL5, STAT5B, ZSCAN18, AAK1, ASB1, CD86, CCL19, HLA-DRA, BATF, SLC25A16, CORO1A, C2CD2, EEF1D, IFNA2, HNRNPH2, AVEN, FERMT2, WNT6, DAXX, HMBS, APMAP,
CAPRIN2, NHLRC2, KIFBP, FLAD1
